Organism: Homo sapiens
Source: Enrichr library LINCS L1000 Chem Pert
Set type: genes differentially expressed after treatment with a drug or compound
Resource: https://clue.io/

Up-regulated or higher (13):
AKAP13, DHRS2, ATP5MJ, ABCC8, HHEX, CBLL1, ANXA11, CHCHD7, COL8A1, PVRIG, FTSJ1, CCNB1, STX1A

Down-regulated or lower (12):
- EFCAB11 (EF-hand calcium binding domain 11)
- DDX27 (DEAD-box helicase 27)
- HAVCR1 (hepatitis A virus cellular receptor 1)
- DTNA (dystrobrevin alpha)
- ANK2 (ankyrin 2)
- HTR5A (5-hydroxytryptamine receptor 5A)
- EPAS1 (endothelial PAS domain protein 1)
- AQP1 (aquaporin 1 (Colton blood group))
- EIF1AX (eukaryotic translation initiation factor 1A X-linked)
- EZH2 (enhancer of zeste 2 polycomb repressive complex 2 subunit)
- KCNJ12 (potassium inwardly rectifying channel subfamily J member 12)
- CAP2 (cyclase associated actin cytoskeleton regulatory protein 2)

Gene list: CPC015 MCF7 6H-evista-10.0
